K562 ENTACAPONE 10UM 24H
Homo sapiens, Enrichr library Sciplex Drug Perturbation Signatures 2025

Set type: genes differentially expressed after treatment with a drug or compound
Resource: https://jaspar.elixir.no/

Up-regulated or higher (498):
AARS1, ABCB10, ABCB8, ABCC4, ABCF1, ACD, ACER3, ACSL4, ACTG1, ACTN1, ACTR2, ACVR2B, ADAMTS14, ADGRE2, ADSS2, AFF1, AFG1L, AFG2A, AGO3, AGPAT3, AKAP9, ANGPT1, ANKRD11, ANKRD26, ANKS1A,
AP2B1, APTX, ARB2A, ARG2, ARHGAP24, ARHGEF2, ARID1B, ARPC3, ASH1L, ASPH, ATAD5, ATG5, ATP5F1B, ATP6V1A, ATP9B, ATRX, BABAM2, BBX, BCAT1, BCL2L13, BCLAF1, BCORL1, BLVRB, BOD1L1, BPTF,
BRCA1, BRD4, BRIP1, BROX, BSG, CALR, CAMKMT, CANX, CARD11, CCNYL1, CCT2, CCT3, CD81, CDK19, CENPC, CEP170, CEP350, CFH, CHD1L, CHD6, CHEK1, CIZ1, CLIP1, CLYBL, CMC4,
CMTR1, CNOT4, COCH, COL6A3, COPA, COPG2, CPPED1, CRK, CTSD, CUX1, CYB5B, DAAM1, DARS2, DCAF7, DCP2, DDX50, DDX60L, DENND4A, DIAPH1, DIAPH3, DLG1, DMXL2, DNAJC7, DNAJC8, DOT1L,
DSG2, DSTYK, DTL, DTNBP1, DVL3, ECI1, EEF1D, EEF2, EHMT2, EIF2S2, EIF3B, EIF3M, EIF4B, ELAPOR2, ELF2, ENPP3, ENSA, EPC1, EPRS1, ERV3-1, ESYT1, EXOC4, EXOC6B, EXOSC10, EZH2,
F8, FAM13A, FAM174B, FAM178B, FAM53C, FAM78A, FANCA, FANCI, FBL, FBXO22, FDFT1, FLNA, FLOT1, FN1, FNBP1, FOXK2, FOXO3, FRS2, FTL, GABRG3, GAPDH, GCLM, GFRA1, GIT2, GLB1,
GLG1, GLO1, GMDS, GMPR, GNB1, GOLGA3, GOLPH3, GOSR1, GOT2, GPATCH8, GPCPD1, GPHN, GRB2, GTF2B, GTSF1, H2AC6, H4C8, HADHA, HBA1, HBA2, HBE1, HBG1, HBG2, HEATR1, HIVEP3,
HMGA1, HNRNPA1, HNRNPM, HSP90AB1, HSPA5, HSPA9, HYOU1, IARS1, IFT88, IGSF1, IKBKB, IL10RB, INO80, INSIG1, INTS2, INVS, IPO5, IQGAP1, ITGB3BP, KIAA1958, KIDINS220, KIF21B, KLF3, KMT2A, KRT8,
LAPTM4B, LDHA, LDLRAD3, LMAN1, LMNA, LOC112694756, LONP1, LRIF1, MAP3K2, MAPK14, MAPK8, MCM3, MCM7, MCU, MDC1, MDH2, MED12, MFSD8, MICU1, MINK1, MLXIP, MOB1B, MRPL13, MSH2, MTR,
MYCBP2, MYO18B, MYO19, MYT1, MZF1, N4BP2L2, NCAPD2, NCOA3, NDC80, NEB, NFATC2, NFATC3, NIBAN1, NLK, NLRP1, NMU, NOLC1, NPEPPS, NQO2, NR2C1, NR2C2, NSMCE1, NSRP1, NSUN2, NT5C2,
NT5C3A, NTAQ1, NUCKS1, NUDT3, NUMA1, NUMBL, NUP153, NUP160, NUP62, NUSAP1, OGA, OGT, ORAI2, OSBPL9, P4HB, PACS1, PAN3, PCMT1, PCSK6, PDCD11, PDE4D, PDIA3, PDIA6, PDLIM5, PDS5B,
PDSS2, PEX14, PFN1, PGAP2, PGK1, PHACTR2, PHF20, PHKA2, PIAS1, PIEZO1, PIGBOS1, PIGL, PKM, PLAUR, PLOD1, PMEPA1, POLE2, POLK, POLR3A, POLR3E, POTEF, PPCDC, PPIB, PPIG, PPP1R9B,
PPP4R2, PPP4R3B, PRC1, PRIM2, PRKCA, PRKDC, PRMT7, PRR11, PRRC2B, PSMA2, PSMB2, PSMD1, PSPC1, R3HDM2, RAB14, RAB27B, RABL6, RACK1, RALGAPA1, RAPGEF1, RBM15, RBM26, RBM6, RCSD1, REEP5,
RELN, RERG, RFWD3, RGS20, RIPOR3, RNF157, RPL10A, RPL11, RPL15, RPL23, RPL28, RPL3, RPL30, RPL32, RPL37, RPL37A, RPL5, RPLP0, RPLP1, RPN1, RPN2, RPS11, RPS16, RPS21, RPS25,
RPS3, RPS5, RPS6, RPS6KC1, RPS8, RPS9, RRM1, RSRC2, RTN4, RUNX1, SAPCD2, SBNO1, SCAF11, SCD, SCN9A, SEL1L, SEMA4B, SENP6, SERBP1, SERPINB6, SET, SETD2, SFTPA2, SFXN5, SGMS1,
SH3BGRL, SH3BGRL3, SHLD2, SIK3, SKP1, SLC1A5, SLC23A1, SLC25A3, SLC25A37, SLC2A1, SLC35D4, SLC38A1, SLC38A9, SLC39A11, SLC40A1, SLC5A3, SMC1A, SMCHD1, SMIM8, SNX6, SNX8, SNX9, SOS1, SOS2, SP3,
SPG11, SPIDR, SPOP, SPPL2A, SPRED2, SQLE, SREK1IP1, SRRM2, SSH2, STAT5B, STMN1, STX7, STXBP5, SUPT3H, SUPT5H, SURF4, SUSD1, SYCP2, TAF12, TANGO2, TAOK1, TAPBP, TBC1D4, TBL1X, TCERG1,
TCF12, TFR2, TFRC, THOC2, THSD4, TIAM2, TIMP1, TJP1, TMBIM6, TMEM165, TMOD1, TNFRSF1A, TNFRSF1B, TNIK, TOP6BL, TOX4, TP53BP1, TPT1, TRAFD1, TRIM27, TRIM37, TTC17, TUBA1B, TUBB4B, TUBGCP4,
TUBGCP5, TXLNG, TXNIP, UAP1, UBAP2, UBC, UBE2M, UBL4A, UBR4, UBR5, UQCRH, USP14, USP22, USP53, USP6NL, USP7, UXT, VCP, VEZT, VIM, VPS72, VTI1A, VWA8, VWDE, WASF2,
WDR33, WDR37, WDR41, WDR43, WDR59, WWOX, XIAP, XPO5, XRCC4, YARS1, YME1L1, YWHAB, YWHAE, YWHAG, YWHAQ, ZBTB38, ZBTB4, ZCCHC4, ZCCHC7, ZDHHC14, ZFC3H1, ZNF3, ZNF638

Down-regulated or lower (499):
PTGER3, PRR14L, METTL15, MARK4, DCAKD, CEP57L1, PI4KA, USP25, ZNF276, FNDC3B, FAM135A, DNAAF5, MECP2, CHD9, PCDH9, GPATCH2L, UBR1, ZC3HC1, AOPEP, TRPC4AP, AHCYL2, WDR26, CNNM2, AMBRA1, KLHL8,
RASA2, B4GALT5, STRBP, MAP2K5, CCDC12, NT5DC3, CFAP161, PSMD5, SCAF1, GTF2H1, RNF213, METTL2A, CBFA2T3, EIF2S3, DRC8, KCTD11, PELI1, ENOX2, TCF7L2, INTS8, HMGCR, KPNA3, MED27, KLHL22, STRN3,
NFATC2IP, ETFA, EYA3, SPIRE1, PPME1, BCR, NPC1, IL16, VPS35, BIRC6, MBD5, USP24, OSBPL3, DNM2, MYO9A, CRKL, UBR3, MCM6, COG5, SMYD3, ACAP2, PROC, BMP2K, IGF2BP3, SRP54,
PLCL1, TNFAIP8, RPL6, RALY, ATAD2B, FZR1, ANKIB1, H2AZ2, RPL12, PRKAR2A, RBBP6, DHX36, ZC3H4, PARN, AK3, FBXL20, KDM1A, SMIM44, ZC3H18, AHDC1, AGAP3, RBMX, UVRAG, TFDP2, NAV1,
AGFG1, SSX3, SAE1, UBA6, ASPM, MAP2K1, DNAAF9, ZZZ3, RFX2, TMOD3, ELOVL6, ASCC3, FOXN2, IMMP2L, ARHGAP11A, ATP6V0A1, PRKCB, NMT1, SLC7A5, CYBRD1, MEIS2, CBL, GLUL, ADTRP, RPS12,
PAIP2, PTK2, TMC6, KRT19, IGF2BP1, SPATS2, TULP4, TOP3A, CDC42BPA, SFXN1, AZIN1, POLA1, RCC1, NUP107, IPO7, NUP210, ARIH2, QKI, CEP85L, GNAQ, NF2, KIFC3, ETV6, ARL15, LPIN2,
EIF3E, TAOK3, MTREX, RBM33, ACIN1, MAP3K4, CNKSR3, PUS7, FBXL13, SCAI, SMC5, ACO2, SMAP2, CCNY, CNOT10, UBR2, JMJD1C, JAK1, MARCHF3, CCNI, CORO1C, SEC24B, STAU2, SESN1, EIF4G3,
LARS2, ARHGAP21, RPS15A, PTH2R, CHD1, PRPF38B, FHIT, HNRNPF, KPNA6, FASTKD1, MRPS10, SCMH1, EPB41L5, LCOR, ACACA, MSI2, TRIM24, TMEM63B, PDE3B, SLC20A1, RFC2, UBXN2A, GYS1, REV3L, ANKRD13C,
SLC16A1, WSB1, MAPKAP1, CD63, RBM23, CELF1, CCND3, PPP4R1, SNRNP40, RAPGEF2, ZYG11B, PPP1R12A, YTHDF2, IL6ST, UBE3C, MBD4, KIF14, OGDH, MVD, WDR70, MBNL1, ALDH1A2, MYB, PCNX4, SENP2,
SLC38A10, SAMD4A, TNPO3, KDM2B, MTPN, TEX2, STIM1, MAN1A1, TASOR2, ZNF394, SAMD1, FOXJ3, FKBP14, PARD3, SLC25A12, MACF1, KIAA0319L, OPHN1, TAF2, GTF2E2, SOX6, ZNF611, ANTXR2, DENND5A, BTAF1,
ACLY, BMPR2, TRAPPC12, ERBIN, SCFD2, ECPAS, RESF1, SFPQ, PPFIA1, INPP4A, SREBF2, EIF3H, MRPL1, TTC27, SLC30A6, ENOSF1, MYO3B, PRKCSH, ZNF124, TFCP2, AGPAT5, BCL2L1, SLC30A9, USP32, SLC45A4,
DCAF13, THEM4, PABPC1, PITPNA, CDK8, EPS15, DENND1B, CAVIN1, TLK1, RAB10, TIMM23B, AKIRIN1, KANSL1, CTBP2, GRAP2, CR1L, ASXL2, ATF7IP2, RSBN1L, REPS1, PRKAA1, CMIP, MBOAT2, PI4KB, STAT5A,
MAN1A2, AIG1, MASTL, FKBP15, KMT2C, USP8, CLCN5, GPBP1, LRRC8B, PPM1F, DIP2B, TENM1, TPST2, SHTN1, ATXN2, RBM19, CLASP1, KDM2A, LRP12, KDM5B, MFAP3, TANC2, TNRC18, TNKS, STK24,
CHML, SLC25A21, GULP1, ZNF586, BICRAL, SRSF4, KIF2A, TRPS1, WWC2, RPL14, TTC3, RNF216, USP48, MKLN1, SLC6A6, USP45, RBBP7, TSLIG1, PLCD1, ZSCAN5A, AMFR, SINHCAF, GPN3, RAI1, CDK17,
DHRS3, SLC25A17, AAK1, SIN3A, DENND1A, ADD3, PWWP2A, LATS1, SLC25A16, HNRNPD, DNAJC9, PIGU, CFAP20DC, AUH, FAM222B, WDR7, ZNF280B, RNF121, PCCA, PTP4A2, CBFA2T2, UCHL5, MSH3, PABPC4, MCFD2,
TOM1L1, TTC33, LUZP1, DAPK1, FBXL18, SRPK2, CADM2, SIPA1L3, RHBDD1, UIMC1, FANCL, TBPL1, PUM1, EXOC6, FBXO17, ARID4A, PRMT5, ZNF292, CDIN1, FBXL5, LIMS1, AXIN1, PDE4A, F2RL3, BRAF,
HIP1, SLMAP, EPB41, POU2F1, XPR1, CPED1, DDX10, PRRC2C, SCARB1, CREB1, ZFPM2, STK4, EIF4G2, SMAD3, SMARCC1, MACO1, IMMP1L, PARK7, FAR1, DNAJC6, CRLF3, CAB39, SMURF1, CUL4A, TFPI,
ITFG1, UBE3D, PARD3B, CDCP1, PTPN12, RCOR1, MCAM, HS2ST1, UBE2D2, KHDC1, PHACTR4, SH2B1, PRPF40A, ST6GAL1, TET1, MAP4, RHEB, TAC4, HIPK3, HOOK3, ADGRE5, ATG7, POLR1A, ARPC1B, CYREN,
OTUD7B, CAPZA1, SH2B3, SIRAL2, NFIA, SERP1, TRA2A, GFOD2, USP33, DDX46, CDC27, SLC44A4, TRAK1, TGFBR1, SPAG9, ODF2, DCAF6, ZEB2, WAC, COA1, QSER1, PIK3CB, ARID3A, HMGXB4, MGAT5,
NCK2, DDX27, TRIM33, RUBCN, AHNAK, MTOR, CHPT1, GAB2, RYK, PPHLN1, MINDY3, ERCC8, CEMIP2, SLC4A2, NOL10, SFMBT2, MEF2C, ABCA7, SLC35F2, KCTD20, RERE, RCL1, INTS4, TBCA
